# atrazine

Organism: Homo sapiens
Source: Harmonizome dataset LINCS L1000 CMAP Chemical Perturbation Consensus Signatures
Set type: small molecule perturbation
Association: gene-small molecule associations by differential expression of gene following small molecule perturbation
Measurement: gene expression by L1000 assay

A diamino-1,3,5-triazine that is 1,3,5-triazine-2,4-diamine substituted by a chloro group at position 6 while one of hydrogens of each amino group is replaced respectively by an ethyl and a propan-2-yl group. (Chemical Entities of Biological Interest Ontology, CHEBI_15930)

Increased expression (3):
- CASP10 (caspase 10)
- MAMLD1 (mastermind like domain containing 1)
- ADO (2-aminoethanethiol dioxygenase)
